# noscapine-5851

Organism: Homo sapiens
Source: Harmonizome dataset CMAP Signatures of Differentially Expressed Genes for Small Molecules
Set type: small molecule perturbation
Association: gene-small molecule associations by differential expression of gene following small molecule perturbation
Measurement: gene expression by microarray

Increased expression (100):
- ACTA2 (actin alpha 2, smooth muscle)
- ACTN3 (actinin alpha 3)
- ALDOB (aldolase, fructose-bisphosphate B)
- ALK (ALK receptor tyrosine kinase)
- ARID5A (AT-rich interaction domain 5A)
- ARMC9 (armadillo repeat containing 9)
- ARTN (artemin)
- BGN (biglycan)
- BRF2 (BRF2 general transcription factor IIIB subunit)
- C1QTNF3 (C1q and TNF related 3)
- CAMK4 (calcium/calmodulin dependent protein kinase IV)
- CASP5 (caspase 5)
- CBFA2T2 (CBFA2/RUNX1 partner transcriptional co-repressor 2)
- CEACAM3 (CEA cell adhesion molecule 3)
- CELF2 (CUGBP Elav-like family member 2)
- CHN2 (chimerin 2)
- CISH (cytokine inducible SH2 containing protein)
- COBL (cordon-bleu WH2 repeat protein)
- CTDP1 (CTD phosphatase 1)
- CYP1A1 (cytochrome P450 family 1 subfamily A member 1)
- DCN (decorin)
- DHODH (dihydroorotate dehydrogenase (quinone))
- DUSP10 (dual specificity phosphatase 10)
- EDNRA (endothelin receptor type A)
- EFCAB11 (EF-hand calcium binding domain 11)
- EFNB1 (ephrin B1)
- ELSPBP1 (epididymal sperm binding protein 1)
- EMX1 (empty spiracles homeobox 1)
- FBXO22 (F-box protein 22)
- FLT4 (fms related receptor tyrosine kinase 4)
- FLVCR2 (FLVCR choline and putative heme transporter 2)
- FOXO4 (forkhead box O4)
- FZD1 (frizzled class receptor 1)
- GNS (glucosamine (N-acetyl)-6-sulfatase)
- GPC3 (glypican 3)
- GPR37 (G protein-coupled receptor 37)
- GRTP1 (growth hormone regulated TBC protein 1)
- GUCY1A2 (guanylate cyclase 1 soluble subunit alpha 2)
- HABP4 (hyaluronan binding protein 4)
- HCN4 (hyperpolarization activated cyclic nucleotide gated potassium channel 4)
- HOXA4 (homeobox A4)
- IL22 (interleukin 22)
- INO80B (INO80 complex subunit B)
- INPP4A (inositol polyphosphate-4-phosphatase type I A)
- IRAG2 (inositol 1,4,5-triphosphate receptor associated 2)
- ITGA10 (integrin subunit alpha 10)
- ITPR2 (inositol 1,4,5-trisphosphate receptor type 2)
- KMO (kynurenine 3-monooxygenase)
- KRT34 (keratin 34)
- LDLR (low density lipoprotein receptor)
- LMAN1 (lectin, mannose binding 1)
- LRP4 (LDL receptor related protein 4)
- MAP2K2 (mitogen-activated protein kinase kinase 2)
- MAP2K5 (mitogen-activated protein kinase kinase 5)
- MAPK10 (mitogen-activated protein kinase 10)
- MDFI (MyoD family inhibitor)
- MEAK7 (MTOR associated protein MEAK7)
- MTMR7 (myotubularin related protein 7)
- MXD4 (MAX dimerization protein 4)
- NCKIPSD (NCK interacting protein with SH3 domain)
- NDUFB7 (NADH:ubiquinone oxidoreductase subunit B7)
- NEDD9 (neural precursor cell expressed, developmentally down-regulated 9)
- NLGN1 (neuroligin 1)
- NLGN4X (neuroligin 4 X-linked)
- PDE4B (phosphodiesterase 4B)
- PHF20 (PHD finger protein 20)
- PIGR (polymeric immunoglobulin receptor)
- PLXNB3 (plexin B3)
- PRICKLE3 (prickle planar cell polarity protein 3)
- PRMT2IP (PRMT2 interacting protein)
- PTK6 (protein tyrosine kinase 6)
- QTGAL (queuosine-tRNA galactosyltransferase)
- RARG (retinoic acid receptor gamma)
- RMND5B (required for meiotic nuclear division 5 homolog B)
- RNF39 (ring finger protein 39)
- RPL10 (ribosomal protein L10)
- SATB2 (SATB homeobox 2)
- SCAND2P (SCAN domain containing 2 pseudogene)
- SCARF1 (scavenger receptor class F member 1)
- SH2D3A (SH2 domain containing 3A)
- SIAH1 (siah E3 ubiquitin protein ligase 1)
- SIKE1 (suppressor of IKBKE 1)
- SLC37A1 (solute carrier family 37 member 1)
- SORBS2 (sorbin and SH3 domain containing 2)
- SRD5A2 (steroid 5 alpha-reductase 2)
- SRSF7 (serine and arginine rich splicing factor 7)
- STAC (SH3 and cysteine rich domain)
- SULT2B1 (sulfotransferase family 2B member 1)
- SUPT6H (SPT6 homolog, histone chaperone and transcription elongation factor)
- SYT17 (synaptotagmin 17)
- TLN2 (talin 2)
- TMEM121 (transmembrane protein 121)
- TMEM231 (transmembrane protein 231)
- USP5 (ubiquitin specific peptidase 5)
- VPS37A (VPS37A subunit of ESCRT-I)
- VWA5A (von Willebrand factor A domain containing 5A)
- XAF1 (XIAP associated factor 1)
- ZFPL1 (zinc finger protein like 1)
- ZNF423 (zinc finger protein 423)
- ZNF606 (zinc finger protein 606)

Decreased expression (97):
- WDR18 (WD repeat domain 18)
- SLC1A5 (solute carrier family 1 member 5)
- RNF19A (ring finger protein 19A, RBR E3 ubiquitin protein ligase)
- SLC41A3 (solute carrier family 41 member 3)
- CLIP2 (CAP-Gly domain containing linker protein 2)
- TAGLN3 (transgelin 3)
- PHC1 (polyhomeotic homolog 1)
- PPT2 (palmitoyl-protein thioesterase 2)
- ACVR2A (activin A receptor type 2A)
- CHPF (chondroitin polymerizing factor)
- ELP3 (elongator acetyltransferase complex subunit 3)
- HIVEP1 (HIVEP zinc finger 1)
- ABTB2 (ankyrin repeat and BTB domain containing 2)
- XRCC1 (X-ray repair cross complementing 1)
- MPP3 (MAGUK p55 scaffold protein 3)
- ATP7B (ATPase copper transporting beta)
- TAF15 (TATA-box binding protein associated factor 15)
- KBTBD4 (kelch repeat and BTB domain containing 4)
- CUL9 (cullin 9)
- FGGY (FGGY carbohydrate kinase domain containing)
- UNC13B (unc-13 homolog B)
- CHMP6 (charged multivesicular body protein 6)
- ZFAND3 (zinc finger AN1-type containing 3)
- TMOD3 (tropomodulin 3)
- ZFYVE21 (zinc finger FYVE-type containing 21)
- TUBA3C (tubulin alpha 3c)
- TMEM209 (transmembrane protein 209)
- TNFRSF14 (TNF receptor superfamily member 14)
- FAAP100 (FA core complex associated protein 100)
- STAG3L4 (STAG3 cohesin complex component like 4 (pseudogene))
- ARFRP1 (ARF related protein 1)
- DHX38 (DEAH-box helicase 38)
- TEDC2 (tubulin epsilon and delta complex 2)
- EFNA1 (ephrin A1)
- CHST7 (carbohydrate sulfotransferase 7)
- DDX31 (DEAD-box helicase 31)
- KATNBL1 (katanin regulatory subunit B1 like 1)
- IL6 (interleukin 6)
- C1orf159 (chromosome 1 open reading frame 159)
- GLT8D2 (glycosyltransferase 8 domain containing 2)
- RNF25 (ring finger protein 25)
- CHCHD7 (coiled-coil-helix-coiled-coil-helix domain containing 7)
- ANKZF1 (ankyrin repeat and zinc finger peptidyl tRNA hydrolase 1)
- ZNF136 (zinc finger protein 136)
- HLX (H2.0 like homeobox)
- ZNF197 (zinc finger protein 197)
- BANK1 (B cell scaffold protein with ankyrin repeats 1)
- LIMS2 (LIM zinc finger domain containing 2)
- SH3BGR (SH3 domain binding glutamate rich protein)
- PORCN (porcupine O-acyltransferase)
- RASSF2 (Ras association domain family member 2)
- TRAIP (TRAF interacting protein)
- PMCH (pro-melanin concentrating hormone)
- NID2 (nidogen 2)
- METTL1 (methyltransferase 1, tRNA methylguanosine)
- ZFHX3 (zinc finger homeobox 3)
- PBX3 (PBX homeobox 3)
- MCRS1 (microspherule protein 1)
- CHST2 (carbohydrate sulfotransferase 2)
- IL4R (interleukin 4 receptor)
- TESK2 (testis associated actin remodelling kinase 2)
- ADAMTS3 (ADAM metallopeptidase with thrombospondin type 1 motif 3)
- IREB2 (iron responsive element binding protein 2)
- RANBP17 (RAN binding protein 17)
- ADAM15 (ADAM metallopeptidase domain 15)
- POLM (DNA polymerase mu)
- NPM3 (nucleophosmin/nucleoplasmin 3)
- ZNF253 (zinc finger protein 253)
- BICRA (BRD4 interacting chromatin remodeling complex associated protein)
- RAD54L2 (RAD54 like 2)
- MTMR14 (myotubularin related protein 14)
- SCAMP5 (secretory carrier membrane protein 5)
- FUT1 (fucosyltransferase 1 (H blood group))
- RASSF8 (Ras association domain family member 8)
- ODF2 (outer dense fiber of sperm tails 2)
- EHF (ETS homologous factor)
- CMKLR2 (chemerin chemokine-like receptor 2)
- POM121 (POM121 transmembrane nucleoporin)
- DCLRE1A (DNA cross-link repair 1A)
- LPAR6 (lysophosphatidic acid receptor 6)
- ARHGEF28 (Rho guanine nucleotide exchange factor 28)
- DEPTOR (DEP domain containing MTOR interacting protein)
- RPS6KA1 (ribosomal protein S6 kinase A1)
- ZNF629 (zinc finger protein 629)
- RAI2 (retinoic acid induced 2)
- NOL12 (nucleolar protein 12)
- JUNB (JunB proto-oncogene, AP-1 transcription factor subunit)
- PAN2 (poly(A) specific ribonuclease subunit PAN2)
- DHRS11 (dehydrogenase/reductase 11)
- METRN (meteorin, glial cell differentiation regulator)
- ASB13 (ankyrin repeat and SOCS box containing 13)
- MYO9A (myosin IXA)
- H2AC14 (H2A clustered histone 14)
- LAMA5 (laminin subunit alpha 5)
- HMOX1 (heme oxygenase 1)
- SPEG (striated muscle enriched protein kinase)
- EFNA3 (ephrin A3)
